GSE168807_2_v_8_dnmt3a_mouse
Mus musculus (genes given as human orthologs), Harmonizome dataset RummaGEO Gene Perturbation Signatures

control ifng hematopoietic stem cell rna seq strain c57bl/6 wild type age 8 weeks cre driver vav vs dnmt3ako hematopoietic stem cell rna seq strain c57bl/6 dnmt3a ko age 8 weeks cre driver vav pbs (RummaGEO, )

Study: GSE168807
Link: https://rummageo.com/term-search?q=GSE168807
Set type: gene perturbation
Association: gene-gene perturbation associations by differential expression of genes across RNA-seq samples from NCBI GEO
Measurement: gene expression by RNA-seq

Increased expression (85):
- AFAP1L1 (actin filament associated protein 1 like 1)
- AGO4 (argonaute RISC component 4)
- AHNAK (AHNAK nucleoprotein)
- AK1 (adenylate kinase 1)
- ALPK3 (alpha kinase 3)
- B3GNT8 (UDP-GlcNAc:betaGal beta-1,3-N-acetylglucosaminyltransferase 8)
- BCL6B (BCL6B transcription repressor)
- BCL9L (BCL9 like)
- C1orf116 (chromosome 1 open reading frame 116)
- CBR3 (carbonyl reductase 3)
- CCDC69 (coiled-coil domain containing 69)
- CKB (creatine kinase B)
- CLDN5 (claudin 5)
- CLEC14A (C-type lectin domain containing 14A)
- COQ8A (coenzyme Q8A)
- CYP26B1 (cytochrome P450 family 26 subfamily B member 1)
- DCTN1 (dynactin subunit 1)
- DGKZ (diacylglycerol kinase zeta)
- DUSP26 (dual specificity phosphatase 26)
- EFNA1 (ephrin A1)
- EFNB2 (ephrin B2)
- EPB41 (erythrocyte membrane protein band 4.1)
- EPS8L2 (EPS8 signaling adaptor L2)
- EVI5L (ecotropic viral integration site 5 like)
- EYA2 (EYA transcriptional coactivator and phosphatase 2)
- FAM110A (family with sequence similarity 110 member A)
- FGD5 (FYVE, RhoGEF and PH domain containing 5)
- FGFR3 (fibroblast growth factor receptor 3)
- FXYD1 (FXYD domain containing ion transport regulator 1)
- FZD9 (frizzled class receptor 9)
- GALNT6 (polypeptide N-acetylgalactosaminyltransferase 6)
- GBA2 (glucosylceramidase beta 2)
- GJB5 (gap junction protein beta 5)
- GLIPR1L1 (GLIPR1 like 1)
- H1-2 (H1.2 linker histone, cluster member)
- HID1 (HID1 domain containing)
- HLF (HLF transcription factor, PAR bZIP family member)
- HOXB9 (homeobox B9)
- IGF2R (insulin like growth factor 2 receptor)
- ITSN1 (intersectin 1)
- KCNIP3 (potassium voltage-gated channel interacting protein 3)
- KIF21B (kinesin family member 21B)
- KLHDC9 (kelch domain containing 9)
- LAT (linker for activation of T cells)
- MDGA1 (MAM domain containing glycosylphosphatidylinositol anchor 1)
- MLLT3 (MLLT3 super elongation complex subunit)
- MSRB2 (methionine sulfoxide reductase B2)
- MTCL2 (microtubule crosslinking factor 2)
- MTSS2 (MTSS I-BAR domain containing 2)
- MYO7A (myosin VIIA)
- NADK2 (NAD kinase 2, mitochondrial)
- NCKAP1 (NCK associated protein 1)
- NHERF2 (NHERF family PDZ scaffold protein 2)
- NKPD1 (NTPase KAP family P-loop domain containing 1)
- NPR2 (natriuretic peptide receptor 2)
- NRK (Nik related kinase)
- NUPR1 (nuclear protein 1, transcriptional regulator)
- ORAI2 (ORAI calcium release-activated calcium modulator 2)
- PIEZO1 (piezo type mechanosensitive ion channel component 1 (Er blood group))
- PLEKHB1 (pleckstrin homology domain containing B1)
- PLK2 (polo like kinase 2)
- POMGNT2 (protein O-linked mannose N-acetylglucosaminyltransferase 2 (beta 1,4-))
- PSMA1 (proteasome 20S subunit alpha 1)
- PTPN14 (protein tyrosine phosphatase non-receptor type 14)
- PYGM (glycogen phosphorylase, muscle associated)
- RBM38 (RNA binding motif protein 38)
- RCN3 (reticulocalbin 3)
- RHOJ (ras homolog family member J)
- RIN2 (Ras and Rab interactor 2)
- RORC (RAR related orphan receptor C)
- RRAD (RRAD, Ras related glycolysis inhibitor and calcium channel regulator)
- RTKN (rhotekin)
- S100A16 (S100 calcium binding protein A16)
- S1PR4 (sphingosine-1-phosphate receptor 4)
- SLC18A1 (solute carrier family 18 member A1)
- SLC43A2 (solute carrier family 43 member 2)
- SLCO4A1 (solute carrier organic anion transporter family member 4A1)
- SMPD1 (sphingomyelin phosphodiesterase 1)
- TINAGL1 (tubulointerstitial nephritis antigen like 1)
- TNFSF14 (TNF superfamily member 14)
- TNS2 (tensin 2)
- TRIB3 (tribbles pseudokinase 3)
- UNC119 (unc-119 lipid binding chaperone)
- VDR (vitamin D receptor)
- ZNF395 (zinc finger protein 395)

Decreased expression (121):
ADAM33 ADAMTS6 ADGRG6 ANXA10 APOBEC3H ARL14EPL ATF3 ATOH7 B3GNT5 BATF2 BST2 BUB1 CALHM6 CAPZA2 CATSPERE CBLN4 CCDC25 CD274 CDH13 CDHR2 CIITA CLNK CPNE4 CSF2RB CXCL9
CYTIP DHX58 DSPP DTHD1 DTX3L EIF2AK2 FAS FFAR2 FGL2 FUT8 GABRA4 GNA13 GRPR HERC6 HPRT1 ID3 IGF2BP1 IL18BP IL18RAP IL21 IRF1 IRF7 IRF8 ISG15 LAMP2
LGALS9 LINC02610 LRATD2 MITD1 MLKL MMP21 MRPS34 MUC13 MUC15 MYRFL NAMPT NANOS1 NAP1L2 NCOA7 NLRC5 NOC4L NOD1 OAS3 PACSIN1 PARP10 PARP11 PARP12 PARP14 PARP9 PFKFB3
PIK3R3 POU5F1 PPA1 PSMB9 PTPRC RASEF RGS1 RMDN3 RNF213 RP1 RSAD2 RSPO3 RTP4 SAMD9L SAMHD1 SCFD1 SGCA SH3RF2 SLAMF8 SLC34A2 SLC4A8 SNTN SNX10 SP100 SPATC1
STAT1 STAT2 STAT3 STXBP5 SYNDIG1 SYNGR4 TACR2 TAP1 TASL TNFSF10 TPPP TRA2B TRAFD1 TUBB3 UNG USP18 USP26 VLDLR VRTN XAF1 ZUP1
